Organism: Homo sapiens
Source: Harmonizome dataset CM4AI KOLF21J CRISPRi Gene Perturbation Atlas
Set type: gene perturbation
Association: gene-gene perturbation associations by differential expression of gene A following perturbation of gene B
Measurement: gene expression by RNA-seq

Increased expression (224):
CFAP99, CEMP1, ASB15, ZNF503, SLC26A4, FBXL8, IZUMO3, CD163, UGT1A1, GLUD2, SIX2, SYCP2, HBA2, IFIT2, OR1F1, CCIN, FOXD1, IZUMO4, RLBP1, OR2A5, RGS9BP, FPR1, SLC35G5, SLC35G6, CLEC19A,
KHDC3L, CX3CR1, CCDC39, GNRH2, SPINK14, ATOH8, TAS2R10, MYO1G, GALR2, ARRDC5, C1orf141, ZNF556, C6orf58, OLIG3, SIGLEC7, UCN2, MUSK, OPRL1, GFI1, TMPRSS3, CXCL1, ZAP70, KRABD1, RTL9, STYXL2,
RAX2, TRAPPC3L, PKD2L1, RSPH4A, APOBEC3H, TFF2, PROX2, VXN, MPIG6B, H2AP, CSNK2A2IP, FAM240A, WASH8P, ZNF593OS, EZHIP, PEAK3, ARMH2, NFILZ, ODAPH, WDR64, PROZ, MIOX, EXOC3L4, SLC12A3, C6orf118,
FAM186A, ARHGEF38, GZMM, NR1I3, CATSPER1, C3orf80, MS4A13, GLIPR1L2, NR0B1, FOXC2, RTL1, KCND3, CSAG1, DYNAP, DLK1, GDF6, GDF9, UTS2, IRF5, PCDHGB2, ODF4, PSORS1C1, GH1, MUCL1, PIK3R6,
VWA7, IL1A, CYP26B1, HRCT1, GRAPL, HLA-DQA1, LY6G5C, IRGM, MEFV, BPIFB1, PCDHGB1, TFAP2A, PCDHGB4, GAL3ST2, LRRC46, MBOAT4, BRDT, DMTN, OR56A4, FZD1, AQP3, TAS2R50, SLC36A3, METTL24, TGM1,
TMPRSS11A, SNAI2, RNASE9, ALDH8A1, HPGDS, LMX1B, OR6J1, TTC24, SYT5, MB, CHRNA10, AMPD1, IL25, LYPD2, CD28, TCN1, CDH17, ZPLD1, AOC1, OR13G1, FAIM2, DNAJB7, POU4F1, PAGE4, TAS2R43,
IL4I1, ARHGAP40, NFE2, SSH1, GPHRB, METTL16, FAM169A, WNT5A, YAF2, ATP10D, PIAS2, ERVFRD-1, PGS1, DUSP18, PREPL, NIPSNAP1, MBD3, NRIP2, ACVRL1, RAI2, IRX3, SPEF1, FAM13B, SLC24A3, DTX3,
USP48, DNHD1, EMP2, FBXO46, PLEKHG1, PGBD5, ARID4B, TBL1X, SND1, SPTLC2, PPP1R13L, KAT2A, NLRP14, CCER2, COL26A1, CEP295NL, FUCA1, ANO9, TCF25, FNBP1L, PLEC, PEX2, P2RX4, ENTR1, GPAM,
ASB14, GULP1, NFASC, GNAQ, MTNAP1, C2orf68, FBXO42, CCDC9, SESN2, NLGN3, MAP4, NUP88, PSTPIP2, INPPL1, RTKN2, CLSTN1, ERC2, MGA, ZNF654, CLDN23, PLEKHA8, SLC4A3, ST3GAL6, DUSP26

Decreased expression (96):
PPP1R36, RTP1, PUF60, SIAH3, TMEM45B, GUCY1A1, MFAP4, APOC4, APOC2, HIPK4, BRICD5, CHRNB3, GABRD, C22orf42, ADGRE3, CCR9, TFEC, TMEM236, FRMPD2, LTBP2, PRB2, DMRT1, OR2A7, NFAM1, C3orf49,
LRFN2, PSMD3, MTHFD2L, LPAR3, WDR5, SNAP47, SRGAP1, KCTD21, BCL2L10, SLC61A1, VAPA, TOX, ZC3H12C, OFD1, HNF4G, NDUFB2, UBE2L3, PARP9, TRPM4, ZDHHC20, TPI1, NCK2, PPM1D, BNIP3L, TMA7,
LAS1L, COX6C, CNTNAP1, ITM2C, ALG10, ASF1B, RCAN1, KIAA0040, ANKRD36C, C21orf58, COIL, PDCL2, PDK1, SNRNP25, NUDT4B, RPN1, TNMD, NIPSNAP3B, SP140L, PARD6A, BTF3, CZIB, LMLN, RAB5C, CLC,
CAPN11, GJA4, PELI3, PRDX5, UBA1, SLC30A6, ABCG1, CDC50B, MAGED2, USP5, RACK1, NFE2L2, UBE2M, ZNF484, APH1A, INTS11, TSPAN17, LRP2, LHX4, PIWIL2, SRSF3

Gene set: PAX1
paired box 1. This gene is a member of the paired box (PAX) family of transcription factors. Members of the PAX family typically contain a paired box domain and a paired-type homeodomain. These genes play critical roles during fetal development. This gene plays a role in pattern formation during embryogenesis and may be essential for development of the vertebral column. This gene is silenced by methylation in ovarian and cervical cancers and may be a tumor suppressor gene. Mutations in this gene are also associated with vertebral malformations. [provided by RefSeq, Mar 2012] (NCBI Entrez Gene Database, 5075)
